Organism: Homo sapiens
Source: CM4AI KOLF21J CRISPRi Gene Perturbation Atlas, Harmonizome

Up-regulated genes (224):
ACYP2, ADAMDEC1, ADCK5, AGMO, AGTR1, AJM1, AKR1C2, ANKRD22, APOC2, AQP7, AREG, ARHGAP9, ASB4, ASB5, ASGR2, ATP1B4, ATP6V1G3, AURKA, AVPI1, B3GNT6, BEST3, BPIFB4, BTN1A1, C11orf42, C1orf141,
CAMK2A, CAPN10, CCDC198, CCDC88A, CCDC9B, CD19, CD226, CDH10, CEACAM8, CEP250, CFHR3, CHCT1, CHST2, CKM, CLDN22, CLDN9, CLRN1, CNGB1, COL6A5, COX7A1, CSAG3, CSNK2A2IP, CSTF3, CSTL1, CYP27B1,
CYP3A5, DAPP1, DEFB107B, DEFB108B, DHX57, DIRAS2, DLL4, DMBT1, DMRTC1B, DRC1, DUOX2, DUSP29, EBLN1, ENTPD8, ERICH4, ERICH5, ETS2, EXO5, EXOSC6, FABP12, FAIM2, FBXO27, FBXO40, FCMR, FFAR4,
FKBP1B, FOXI2, GABRD, GAL3ST2, GALR2, GATA5, GCGR, GCNT7, GCSAM, GFI1B, GGT5, GJA3, GJB1, GPAT4, GPBAR1, GPR179, GPR35, GPR62, GRHPR, GSTA1, GYPB, H1-8, H2BC3, H3C13, HDAC1,
HLA-DQA1, HPR, HSD3B2, HUS1B, HYAL4, IDH3B, IFI44L, IFITM1, IL17A, IL17B, IL17D, INHBB, IZUMO1, KCNMB1, KCNRG, KCNV1, KIF21B, KLHL41, KRT72, KRT81, LEFTY1, LHFPL7, LILRA6, LIPK, LMOD2,
LOC124900192, LRRC15, MACC1, MAGEA12, MIP, MMP10, MMP20, MTCH1, MUC2, MUC7, MUCL3, MYBPC3, MYH13, MYH6, MYOM2, NHLRC1, NKX2-5, NKX6-1, NRSN2, NT5DC4, NTN1, NUB1, NWD1, OPN5, OR14J1,
OR52K1, OR56B4, OR5B12, OR9H1, OVOL3, PAGE4, PAX4, PCDHGA2, PIWIL3, PLAAT1, POLL, PRODH2, PRSS55, PTGER1, PTPN13, RASAL3, RBMS1, RCN1, REP15, RGCC, RHAG, RHOXF2, RHOXF2B, RLN1, RNASE11,
RNF183, RP1, RPL3L, RS1, RSPH3, RUFY4, SAMD15, SAMD7, SCRT2, SFPQ, SIX6, SLC14A1, SLC22A16, SLC25A5, SLC35D3, SLC5A1, SMUG1, SMYD4, SNAPC1, SPACA7, SPAG16, SPATA31H1, SPMAP1, SPMIP1, SSH1,
STX18, TCERG1L, TEKT1, TERB2, THBD, TLR6, TMEM128, TNFSF4, TOMM7, TPSD1, TRARG1, TREML1, TSR3, TUBB6, TYR, UBC, UBQLN3, URI1, VWA7, WNT4, XKR8, ZAN, ZNF507, ZNF688

Silenced gene: INPP5J
